Gene set: hesperetin
Species: Homo sapiens
Database: Harmonizome dataset LINCS L1000 CMAP Chemical Perturbation Consensus Signatures
Description: A trihydroxyflavanone having the three hydroxy gropus located at the 3'-, 5- and 7-positions and an additional methoxy substituent at the 4'-position. (Chemical Entities of Biological Interest Ontology, CHEBI_28230)
Set type: small molecule perturbation
Association: gene-small molecule associations by differential expression of gene following small molecule perturbation
Measurement: gene expression by L1000 assay

Increased expression (1):
COPS7A

Decreased expression (1):
SNAP25
